Organism: Homo sapiens
Source: Enrichr library LINCS L1000 Chem Pert
Set type: genes differentially expressed after treatment with a drug or compound
Resource: https://clue.io/

Up-regulated or higher (154):
ABCF3, ABI2, ABI3BP, ACKR4, ADAR, AGPAT1, ALOX5AP, ALPK1, APOE, ARHGAP19, ARHGAP22, ATP2B2, ATP2B3, ATP5F1D, ATP6V0A1, ATXN1, AURKA, BIN3, BMP3, BNIP3L, C11orf71, C2CD2L, C2orf68, C6orf62, CA4,
CARD8, CAST, CCDC59, CCDC91, CCHCR1, CCL17, CCNA2, CD4, CD80, CDKN2A, CLASP2, CLCN4, CLDND1, CLEC10A, CMAS, CNOT1, CNPPD1, COLGALT2, COX7B, CPNE6, CPSF7, DCAF11, DDIT4, DHRS2, DNAAF11,
DPT, DYRK2, ECPAS, EIF3B, ELP4, ENTPD4, EPHX2, ETHE1, FN1, FRS2, GPC4, GRM5, GZMH, HEXB, HNRNPA3, HNRNPL, HOXB8, HTR2C, HTR3A, HUNK, HUS1, ICAM3, IER3, IL12A, ITCH,
ITM2B, JUN, KCNJ3, KDM4A, KIAA0319L, KIF18B, KLF3-AS1, KLK3, KRT15, KRT16, LILRA6, LMO4, LOC220594, LOX, LSM14A, MAP4K1, MAP4K5, MAPRE3, MFSD1, MLNR, NDUFS3, NEU2, NOP14-AS1, NOSIP, NOX1,
NOX4, NPAS2, NPR2, NPRL3, NR3C1, NR4A1, NR4A3, NRF1, NRSN2, NRTN, NSUN5, NTRK2, P2RY14, P2RY2, PACSIN3, PBX1, PDE4DIP, PHC1, PMEPA1, PNOC, PPFIBP2, PPP1CA, PPP2R5D, PRAMEF11, PRCP,
PRDM5, PRDM9, PREPL, PTPRJ, PVR, RAB3GAP2, RBCK1, RBM42, RFC5, SLC35B1, SND1-IT1, SOS2, SRCAP, TCF12, TCF3, TCP10L3, TG, THRA, TM9SF1, TMEM38B, TMEM97, TNK2, ULK2, WFDC8, ZNF287,
ZNF821, ZNF83, ZNF862, ZNF91

Down-regulated or lower (106):
AASDHPPT, ABCC8, ACTN4, ADAM22, ADAM28, AGK, AKAP13, ALDH9A1, ALDOA, ANKRD12, APAF1, APBB2, ARID5A, ARID5B, ASCC3, ASRGL1, ATF6, ATP2C1, ATP6V1D, B3GALT1, BECN1, BIN1, BMS1, BNC2, C2CD2,
CACYBP, CAMLG, CAPRIN1, CBS, CCDC144A, CCL19, CD81, CDC42EP2, CDHR1, CENPE, CENPN, CEP83, CHIC2, CLN3, COASY, COL11A1, COL19A1, COL6A1, COPS8, CORO1A, CPLANE1, CPS1, CRB1, CSRP1, CTR9,
CYP1A1, DAXX, DEGS1, DFFA, DHTKD1, DIAPH1, DSP, EP300, ERGIC3, ERLIN1, ETFB, ETV7, FADS1, FAM107A, FBP2, FBXO11, FBXW7, FCAR, FFAR3, FGFR2, FOXP3, GAD1, GALNT11, GAST, GBA3,
GFI1B, GNPDA1, HADH, HLA-DQB2, HMBS, HPRT1, IARS2, IL4R, IQGAP1, JADE2, JUN, LRP10, MAMLD1, MAP2K5, MAP4K4, MRPS2, NRAS, OGFOD3, PLS1, PPCDC, PRR15L, PRR7, PTK2B, SATB1, SCAND1,
SLF2, STAT5B, TMCO1, ZBTB3, ZMYM2, ZNF586

Gene list: CPC011 A549 24H-doxorubicin hydrochloride-10.0
